Organism: Homo sapiens
Source: Enrichr library LINCS L1000 Chem Pert
Set type: genes differentially expressed after treatment with a drug or compound
Resource: https://clue.io/

Up-regulated or higher (118):
PLCB3 ATP11A PWP1 IL13RA1 FAIM ADSL CXXC1 CETN1 POLR1C ADRA1A FAM174C SH3BP5 NOX4 C11orf71 EI24 DNAAF2 CLDN7 ANXA4 COPZ2 REG1CP PPP6R1 LAP3 C1orf116 RNF167 CAPN10
PHKB ACSBG1 EDA CALU MTERF3 RAB3GAP2 SKP1 GCAT CLN8 CRBN RBMS1 SLC26A1 SZRD1 AK2 POU3F2 PRCP CEP104 MEIS3P1 FAM234B ABCA6 DR1 XPO7 AQP1 ECH1 GREM2
ARHGAP28 NBR1 HOMER2 CYTH1 OSM MPC2 GPR107 MBNL1 ABCA5 ATXN10 HNF4G SMC1A IL16 RAD50 LAMB4 NOX5 MIS18A KLK13 KAT8 SYK DTNA TAF1A GTF2E2 HIP1R PSIP1
TMT1A UBE2C OTOF GZMA BTN2A2 FZD3 CDK11A AMDHD2 ADAMTS7 FRY DSN1 CSNK1A1 HEMK1 CCDC59 EMC7 CLN5 HTATSF1 VIPAS39 NABP1 HDAC2 TBC1D1 DYRK1B RREB1 CA14 ARID5B
PATJ UTP14A DUSP6 HSPG2 NCR3 HAVCR1 CCND2 OPRM1 EZH2 P4HA2 KIF5C APOC1 ODR4 ITGA6 CD44 MAP2K2 ADRA2A UBQLN2

Down-regulated or lower (140):
- ABCE1 (ATP binding cassette subfamily E member 1)
- ABHD5 (abhydrolase domain containing 5, lysophosphatidic acid acyltransferase)
- ADD3 (adducin 3)
- ADGRB1 (adhesion G protein-coupled receptor B1)
- ADI1 (acireductone dioxygenase 1)
- AFF1 (ALF transcription elongation factor 1)
- ALDH9A1 (aldehyde dehydrogenase 9 family member A1)
- ALDOB (aldolase, fructose-bisphosphate B)
- ANKRD46 (ankyrin repeat domain 46)
- APOOL (apolipoprotein O like)
- ARHGAP25 (Rho GTPase activating protein 25)
- ASS1 (argininosuccinate synthase 1)
- ATF5 (activating transcription factor 5)
- ATP6V0A2 (ATPase H+ transporting V0 subunit a2)
- ATP9A (ATPase phospholipid transporting 9A)
- BACE2 (beta-secretase 2)
- BAHD1 (bromo adjacent homology domain containing 1)
- BCAT2 (branched chain amino acid transaminase 2)
- BFSP1 (beaded filament structural protein 1)
- BRD4 (bromodomain containing 4)
- C2CD5 (C2 calcium dependent domain containing 5)
- C5 (complement C5)
- CACFD1 (calcium channel flower domain containing 1)
- CALCRL (calcitonin receptor like receptor)
- CALR (calreticulin)
- CASP3 (caspase 3)
- CCDC144A (coiled-coil domain containing 144A)
- CCHCR1 (coiled-coil alpha-helical rod protein 1)
- CCT8L2 (chaperonin containing TCP1 subunit 8 like 2)
- CCZ1 (CCZ1 vacuolar protein trafficking and biogenesis associated)
- CD209 (CD209 molecule)
- CD36 (CD36 molecule (CD36 blood group))
- CDC14A (cell division cycle 14A)
- CDHR1 (cadherin related family member 1)
- CENPC (centromere protein C)
- CFAP410 (cilia and flagella associated protein 410)
- CHD3 (chromodomain helicase DNA binding protein 3)
- CHKA (choline kinase alpha)
- CHRNG (cholinergic receptor nicotinic gamma subunit)
- CNTNAP1 (contactin associated protein 1)
- COL8A1 (collagen type VIII alpha 1 chain)
- COPB2 (coat protein complex I subunit beta 2)
- CPA4 (carboxypeptidase A4)
- CPD (carboxypeptidase D)
- CREB1 (cAMP responsive element binding protein 1)
- CROCC (ciliary rootlet coiled-coil, rootletin)
- CRTC3 (CREB regulated transcription coactivator 3)
- CRY2 (cryptochrome circadian regulator 2)
- CRYAB (crystallin alpha B)
- CRYBB1 (crystallin beta B1)
- CSGALNACT2 (chondroitin sulfate N-acetylgalactosaminyltransferase 2)
- DAXX (death domain associated protein)
- DBR1 (debranching RNA lariats 1)
- DCAF8 (DDB1 and CUL4 associated factor 8)
- DHRS2 (dehydrogenase/reductase 2)
- DIAPH2-AS1 (DIAPH2 antisense RNA 1)
- DKC1 (dyskerin pseudouridine synthase 1)
- DNAJC4 (DnaJ heat shock protein family (Hsp40) member C4)
- DNAJC6 (DnaJ heat shock protein family (Hsp40) member C6)
- DNMT1 (DNA methyltransferase 1)
- DOCK6 (dedicator of cytokinesis 6)
- DPT (dermatopontin)
- DSCR4 (Down syndrome critical region 4)
- DSP (desmoplakin)
- DUSP7 (dual specificity phosphatase 7)
- ELK4 (ETS transcription factor ELK4)
- EML3 (EMAP like 3)
- ERC2 (ELKS/RAB6-interacting/CAST family member 2)
- EZR (ezrin)
- FAM135A (family with sequence similarity 135 member A)
- FUBP1 (far upstream element binding protein 1)
- GATA3 (GATA binding protein 3)
- GNG11 (G protein subunit gamma 11)
- GPD2 (glycerol-3-phosphate dehydrogenase 2)
- GRID2 (glutamate ionotropic receptor delta type subunit 2)
- H2BC8 (H2B clustered histone 8)
- HADHA (hydroxyacyl-CoA dehydrogenase trifunctional multienzyme complex subunit alpha)
- HEBP1 (heme binding protein 1)
- HEG1 (heart development protein with EGF like domains 1)
- HFE (homeostatic iron regulator)
- HHEX (hematopoietically expressed homeobox)
- HLF (HLF transcription factor, PAR bZIP family member)
- HLTF (helicase like transcription factor)
- HNRNPH2 (heterogeneous nuclear ribonucleoprotein H2)
- HSPH1 (heat shock protein family H (Hsp110) member 1)
- IKBKB (inhibitor of nuclear factor kappa B kinase subunit beta)
- IKBKE (inhibitor of nuclear factor kappa B kinase subunit epsilon)
- IQSEC3 (IQ motif and Sec7 domain ArfGEF 3)
- ITCH (itchy E3 ubiquitin protein ligase)
- KDSR (3-ketodihydrosphingosine reductase)
- KERA (keratocan)
- LSR (lipolysis stimulated lipoprotein receptor)
- NALF2 (NALCN channel auxiliary factor 2)
- NAV2 (neuron navigator 2)
- NQO2 (N-ribosyldihydronicotinamide:quinone dehydrogenase 2)
- NRG1 (neuregulin 1)
- OGT (O-linked N-acetylglucosamine (GlcNAc) transferase)
- OR10J1 (olfactory receptor family 10 subfamily J member 1)
- PLS1 (plastin 1)
- PLXNA1 (plexin A1)
- PODXL (podocalyxin like)
- PPP1R14B (protein phosphatase 1 regulatory inhibitor subunit 14B)
- PRB1 (proline rich protein BstNI subfamily 1)
- PSMC6 (proteasome 26S subunit, ATPase 6)
- PTGDR (prostaglandin D2 receptor)
- PUM2 (pumilio RNA binding family member 2)
- PVRIG (PVR related immunoglobulin domain containing)
- RAB3GAP1 (RAB3 GTPase activating protein catalytic subunit 1)
- RBM15B (RNA binding motif protein 15B)
- RFPL2 (ret finger protein like 2)
- RFX1 (regulatory factor X1)
- RFX5 (regulatory factor X5)
- RGS5 (regulator of G protein signaling 5)
- RNMT (RNA guanine-7 methyltransferase)
- RPL18 (ribosomal protein L18)
- RRP8 (ribosomal RNA processing 8)
- SBSPON (somatomedin B and thrombospondin type 1 domain containing)
- SIKE1 (suppressor of IKBKE 1)
- SLC22A1 (solute carrier family 22 member 1)
- SLC29A1 (solute carrier family 29 member 1 (Augustine blood group))
- SLC30A10 (solute carrier family 30 member 10)
- SLC38A6 (solute carrier family 38 member 6)
- SLC3A2 (solute carrier family 3 member 2)
- SMARCA4 (SWI/SNF related BAF chromatin remodeling complex subunit ATPase 4)
- SOD2 (superoxide dismutase 2)
- SPINK2 (serine peptidase inhibitor Kazal type 2)
- SPN (sialophorin)
- SPPL2B (signal peptide peptidase like 2B)
- SQLE (squalene epoxidase)
- SRC (SRC proto-oncogene, non-receptor tyrosine kinase)
- SSTR3 (somatostatin receptor 3)
- SUGCT (succinyl-CoA:glutarate-CoA transferase)
- TPD52L2 (TPD52 like 2)
- ZDHHC6 (zDHHC palmitoyltransferase 6)
- ZNF10 (zinc finger protein 10)
- ZNF586 (zinc finger protein 586)
- ZNF862 (zinc finger protein 862)
- ZNHIT2 (zinc finger HIT-type containing 2)
- ZSCAN18 (zinc finger and SCAN domain containing 18)
- ZSCAN2 (zinc finger and SCAN domain containing 2)

Set: CPC006 SNGM 6H-narciclasine-10.0
